NME9
Homo sapiens, Harmonizome dataset LINCS L1000 CMAP CRISPR Knockout Consensus Signatures

NME/NM23 family member 9.  (NCBI Entrez Gene Database, 347736)

Link: https://ncbi.nlm.nih.gov/gene/347736
Set type: gene perturbation
Association: gene-gene associations by differential expression of gene A following perturbation of gene B
Measurement: gene expression by L1000 assay

Increased expression (250):
RPS4Y1, NUSAP1, KDM5D, EIF1AY, PUF60, NMU, CX3CR1, CDKN1B, LGALS13, NREP, NETO2, PAPSS2, SERPINB4, IDH2, CDH6, TARBP1, PLK1, MEIS1, CHST15, CYP1B1, NRGN, MEIS2, MCM6, KCNMB1, CBS,
MSLN, ZW10, DIPK1A, LAMP5, HELLS, HS2ST1, CDC7, REEP1, KYNU, SLPI, ATP2B4, AKR7A2, DDX3Y, CFI, FBP1, SERPINB3, BCAS3, RNASE2, MATN2, TMEM45A, TBL1X, CSPG5, F12, KIF20A, NUCKS1,
TEAD4, PRKCA, SPCS3, EIF4B, TRMT5, PXMP2, ANOS1, TUBD1, SEMA4C, ADAMTS3, GRAMD1C, APOC2, SNCA, ASRGL1, BCHE, H2AZ1, CHEK1, PCP4, DEGS1, EMX2, HADHA, USP9Y, LTA4H, PWP1, PPA2,
MTMR11, TYMS, PRC1, ASS1, RGS10, SLC3A1, PLCB1, PRPF4, HAL, DHTKD1, SHCBP1, FTO, IMPA2, S100A9, LIG1, ENO2, KLK7, CDC42EP4, GRB7, PCLAF, VCAN, SMYD3, CYB561, EFNB3, SRP72,
TMSB15A, PRKD1, HMGN2, MARCKSL1, PIMREG, NQO2, CTPS1, AKR7A3, CPSF1, MRPL36, COG2, LMNB1, HAUS4, PRUNE2, RNF130, CEMIP, CDC42EP3, CACNA2D3, USP46, KIF11, VPS28, GTPBP8, IGFBP1, CCNI, SLC4A4,
S100A8, SRR, RXRA, PRR7, CNN1, UPB1, YWHAE, STON1, DIRAS3, SLC9A6, ARFGAP3, ISOC1, TNFSF10, PDZK1IP1, IFITM2, BPHL, CETN2, UNG, ANXA6, S100A7, ALDH4A1, KCNN2, HEATR1, SCN3A, SLC15A2,
RPRM, ACAD8, ANKS1B, TIMELESS, SRD5A1, NUDT11, BIRC5, SKIC8, ARID4A, MNS1, SLC5A6, ASF1B, PTBP2, HIPK1, ADGRL3, TNC, ZFP36L1, MECOM, PRIM1, SPC25, IVNS1ABP, P4HB, COL18A1, FCER1G, ATP5MC2,
FOXM1, NUP85, CD93, KRT1, TOMM20, ADGRL2, LORICRIN, FANCL, HMGB2, KLHDC3, TRAPPC3, TMEM158, WT1, TBX2, PTP4A3, IGFBP2, PENK, AQP3, CPS1, TMA16, HOXA5, CDH3, LST1, NLGN1, DDAH2,
SLC47A1, CC2D2B, CASP10, TTC3, RUBCNL, KLK8, SPRY1, SHMT2, TFPI, FASN, LSM2, FANCE, COQ2, POGLUT2, DCXR, CDT1, HAMP, EIF3E, TTTY15, ALDH7A1, KRT2, SUMO3, ITGA5, TMT1A, HPF1,
OLIG2, KAT7, HEY1, HEATR6, ASH2L, FSD1, HDGF, CDC25B, SSX2IP, HNRNPD, MORF4L1, PLA2G12A, PDE4B, SEZ6L2, PPP2R3A, FCGR2A, SNCAIP, NES, DLL3, OLFM1, NPM3, ZNF106, MUC5AC, SLC27A5, H1-10

Decreased expression (249):
IFI27 XIC ALDH1A1 MAP7 S100P NEAT1 MIR22HG AGR2 CXCL13 ATF3 FABP4 GPNMB DHRS2 CEACAM6 ADH1B GNA11 HSPA1A AKR1C2 ISG15 LGALS3BP SIK1 ABCA8 MX1 GNG11 DYNLL1
AKR1C1 FN1 CCNA2 SGCE AKR1C3 TENT5A MMP9 IL32 TOX3 TBX3 RNF6 TPD52 BLTP2 ADIRF MFAP5 KRT81 HSPH1 SMAD7 ITGA6 RRS1 CCL19 TMBIM1 EPB41L3 ASNS GSN
CDKN1A LUM SYNE1 RETREG1 RFTN1 PARP12 CXCL10 ECM1 MALL DNAJB6 TFPI2 KRT7 ZDHHC11 ZNF91 CTSZ KLF9 SPTBN1 H2AC6 IFIT1 FIS1 MKNK2 TRIM22 PLS3 MFAP4 BMP2
FUCA1 MBNL2 IFI6 IRF9 EMP1 ADIPOQ MVP CILP SNAI2 S100A14 FGF13 TCTA MAGEA3 TIPARP GADD45A CCP110 AKAP9 SPRY2 C1S DPT CHORDC1 SRC ADAMDEC1 IL1A CAB39
GPC3 ZEB2 G0S2 TSPAN13 TAP1 P4HA2 CXCL9 DCN FILIP1L CAV1 TGIF1 SPINK1 KLF6 RNASE1 CLIC5 MET QPCT CD9 SLC31A2 UPP1 CXCL11 PLIN1 STC2 PHACTR2 LPXN
ADAM10 H2BC5 CKS2 AKR1B1 ANGPT1 TNIP1 PTP4A1 CCDC86 AK1 ADRB2 ADM AREG TSPAN8 ASPH CAVIN2 ANKRD12 KLF5 ADGRG2 CADM1 IL1B PEG10 DMTF1 SERPINB2 CLCA4 CD52
ADRA2A NLRP2 FXYD3 TCF4 DOCK9 RCAN1 GALNT12 IRF6 RGL1 ACAA1 F2RL1 ABHD3 PPP1R15A GPRC5A KRT18 C1orf116 DDA1 EIF2S3 JUP VGLL4 IFI44L CEL HMOX1 CCN2 CAV2
EZR CLEC3B HSD17B2 TMEM243 KDM6A PLAAT3 PDE4DIP TPSAB1 IGFBP6 GRK5 S100A4 FBN1 JAG1 NT5E MAGEA12 SERPINA5 PCK1 P2RX5 ZNF281 IRS1 ARL6IP5 LYPLA1 NR3C1 ROBO1 GPX3
PERP DUSP5 IFNGR1 IL1RN COL15A1 PSEN1 TNNC1 CDH1 KRT19 MAF PLPP1 ECM2 PDK4 MMP3 HOXC6 ANKRD10 RASGRP3 ZBED2 COBL IFIT3 SAMD9 SLC7A5 WARS1 SLC19A2 TIMP2
ANXA3 TGFBR2 HSPB8 ATP8A1 GALNT3 POLR2D PDIA4 PON2 MBD2 PLA2G2A TIMP3 LPAR1 AKAP12 BCAS1 CHIC2 TIMM13 GLRX PRSS3 ITPR3 HERC6 LY96 LRRC15 SAMD4A EGR1
